Gene set: LJP005 HS578T 3H-CP466722-10
Species: Homo sapiens
Database: Enrichr library LINCS L1000 Chem Pert
Set type: genes differentially expressed after treatment with a drug or compound
Resource: https://clue.io/

Up-regulated or higher (49):
AHNAK2 AKAP8L ANKRD10 ARHGEF2 BCL6 C1R CBLB CHAC1 CHN2 COL9A3 CTSB DDIT3 DDIT4 DEPP1 DIO2 DSP DUSP6 EPHA3 FABP7 FBLN1 GADD45A GADD45B GAS1 GPATCH8 GPM6B
HERPUD1 HSD17B11 IGFBP1 ITGBL1 KIAA0485 KLF9 LUM MET MXRA5 PDE1A PDGFRA PLAT PMAIP1 RNF24 SLC38A2 SPINK2 SPRY1 STC2 STMN2 STX1A TLE1 TMEM45A TNS3 ZNF91

Down-regulated or lower (25):
ADRB2, ALOX5, AREG, C1orf116, CCL2, CCND2, CEP15, CRELD2, DYNLT1, FLRT3, HBB, HBEGF, HMOX1, ID1, ID2, IFI44, KLK11, MTSS1, PLEKHM1, PTPRK, S100A8, SERPINB2, SPP1, TMSB15A, TUSC3
